Organism: Homo sapiens
Source: Harmonizome dataset Tahoe Therapeutics Tahoe 100M Perturbation Atlas
Set type: drug perturbation
Association: gene-drug perturbation associations by differential expression of gene following drug perturbation
Measurement: gene expression by RNA-seq

Increased expression (100):
AKAP12, IGFBP3, EEF2, CEMIP, TNIP1, CRIM1, MYH9, SMAD3, PLEC, MT1X, FTH1, HNRNPA1, MT2A, STC1, MSN, UACA, NONO, LOC112694756, ACTG1, TMSB10, GRB10, TNS1, HIVEP2, RPL3, EEF1G,
TGM2, RHCG, SRRM2, BCL3, STEAP3, MCL1, MPRIP, FLNA, HSPA8, PPP1R15A, GPRC5A, SHB, EPAS1, NPAS2, PHLDB2, CMIP, AXL, HNRNPA2B1, NFKBIZ, THSD4, YBX3, BMP6, AHNAK2, KRT8, GRAMD1B,
ATP2B1, MAP4K4, RPS19, MINK1, EGR1, VEGFA, NUMA1, MAFK, PRKAR1A, DOCK5, SON, BCL2L1, DCBLD2, ITGA3, ST3GAL1, FRMD6, EEF1A1, RPL11, NCEH1, ACTN1, LDHA, PFKFB3, MLPH, RPS4X, MICAL2,
DOCK4, SUPT6H, NCOR2, KRT18, KDM6B, BRD2, AKAP13, SEPTIN9, HNRNPH1, SPTAN1, RPS17, PITPNC1, C1D, LAMA5, HLA-C, HRNR, BACE2, CNOT12, KMT2D, PMEPA1, SHANK2, TNFAIP2, UBA1, NR4A1, UBASH3B

Decreased expression (100):
- GAPDH (glyceraldehyde-3-phosphate dehydrogenase)
- IGFBP4 (insulin like growth factor binding protein 4)
- SERPINE1 (serpin family E member 1)
- USP3 (ubiquitin specific peptidase 3)
- FTL (ferritin light chain)
- ERO1A (endoplasmic reticulum oxidoreductase 1 alpha)
- SPAG9 (sperm associated antigen 9)
- EHBP1 (EH domain binding protein 1)
- HSPA5 (heat shock protein family A (Hsp70) member 5)
- AKR1C2 (aldo-keto reductase family 1 member C2)
- KCTD9 (potassium channel tetramerization domain containing 9)
- PDE4D (phosphodiesterase 4D)
- ITGB1 (integrin subunit beta 1)
- PTMA (prothymosin alpha)
- AHNAK (AHNAK nucleoprotein)
- PARD3 (par-3 family cell polarity regulator)
- TOP2A (DNA topoisomerase II alpha)
- CANX (calnexin)
- SBF2 (SET binding factor 2)
- PARP14 (poly(ADP-ribose) polymerase family member 14)
- ANXA2 (annexin A2)
- RAI14 (retinoic acid induced 14)
- PTPRJ (protein tyrosine phosphatase receptor type J)
- ARL6IP1 (ARL6 interacting reticulophagy regulator 1)
- MDM2 (MDM2 proto-oncogene)
- BIRC6 (baculoviral IAP repeat containing 6)
- KRT81 (keratin 81)
- GOLGA4 (golgin A4)
- TKT (transketolase)
- NAMPT (nicotinamide phosphoribosyltransferase)
- NCOA7 (nuclear receptor coactivator 7)
- ALDH1A1 (aldehyde dehydrogenase 1 family member A1)
- FNDC3B (fibronectin type III domain containing 3B)
- KDM3A (lysine demethylase 3A)
- ZBTB20 (zinc finger and BTB domain containing 20)
- MKLN1 (muskelin 1)
- HELZ (helicase with zinc finger)
- UBC (ubiquitin C)
- RAB1A (RAB1A, member RAS oncogene family)
- S100A10 (S100 calcium binding protein A10)
- PAPPA (pappalysin 1)
- RICTOR (RPTOR independent companion of MTOR complex 2)
- TM4SF1 (transmembrane 4 L six family member 1)
- NF1 (neurofibromin 1)
- ARID4B (AT-rich interaction domain 4B)
- CA12 (carbonic anhydrase 12)
- AKT3 (AKT serine/threonine kinase 3)
- FMNL2 (formin like 2)
- DENND4C (DENN domain containing 4C)
- SCD (stearoyl-CoA desaturase)
- VIM (vimentin)
- ECT2 (epithelial cell transforming 2)
- PTGS2 (prostaglandin-endoperoxide synthase 2)
- PTBP3 (polypyrimidine tract binding protein 3)
- USP34 (ubiquitin specific peptidase 34)
- SLC38A1 (solute carrier family 38 member 1)
- SP100 (SP100 nuclear body protein)
- ITGA2 (integrin subunit alpha 2)
- NPEPPS (aminopeptidase puromycin sensitive)
- NFAT5 (nuclear factor of activated T cells 5)
- AP3B1 (adaptor related protein complex 3 subunit beta 1)
- MAP4 (microtubule associated protein 4)
- ZNF292 (zinc finger protein 292)
- BZW1 (basic leucine zipper and W2 domains 1)
- DENND4A (DENN domain containing 4A)
- RBPJ (recombination signal binding protein for immunoglobulin kappa J region)
- RAP1B (RAP1B, member of RAS oncogene family)
- KLF6 (KLF transcription factor 6)
- ATP1B1 (ATPase Na+/K+ transporting subunit beta 1)
- WAC (WW domain containing adaptor with coiled-coil)
- TRPM7 (transient receptor potential cation channel subfamily M member 7)
- SPTBN1 (spectrin beta, non-erythrocytic 1)
- HSP90B1 (heat shock protein 90 beta family member 1)
- H1-0 (H1.0 linker histone)
- PGK1 (phosphoglycerate kinase 1)
- HIF1A (hypoxia inducible factor 1 subunit alpha)
- MAP1B (microtubule associated protein 1B)
- RIN2 (Ras and Rab interactor 2)
- FBXL2 (F-box and leucine rich repeat protein 2)
- HSPD1 (heat shock protein family D (Hsp60) member 1)
- SERPINB9 (serpin family B member 9)
- JMJD1C (jumonji domain containing 1C)
- PUM2 (pumilio RNA binding family member 2)
- SEC31A (SEC31 homolog A, COPII component)
- WASF2 (WASP family member 2)
- EPS8 (EGFR pathway substrate 8, signaling adaptor)
- AP2B1 (adaptor related protein complex 2 subunit beta 1)
- FGD6 (FYVE, RhoGEF and PH domain containing 6)
- SRP54 (signal recognition particle 54)
- TAX1BP1 (Tax1 binding protein 1)
- EREG (epiregulin)
- VEZT (vezatin, adherens junctions transmembrane protein)
- CNOT2 (CCR4-NOT transcription complex subunit 2)
- PTK2 (protein tyrosine kinase 2)
- WSB1 (WD repeat and SOCS box containing 1)
- WDR45B (WD repeat domain 45B)
- ASAP1 (ArfGAP with SH3 domain, ankyrin repeat and PH domain 1)
- TCF12 (transcription factor 12)
- LRPPRC (leucine rich pentatricopeptide repeat containing)
- HIP1 (huntingtin interacting protein 1)

Gene set: Riluzole hydrochloride_A549
Riluzole hydrochloride perturbation in A549 cell line (Tahoe Therapeutics)
